Runx2 (DataSet_11_119)
Mus musculus, KnockTF

Method: differential expression after knockdown or knockout of a transcription factor or cofactor; direction is not given

Most changed genes, in the source's order (200):
Satb2 Wdr6 Sppl2b Tmem107 Grb14 AW146154 Map6d1 Mapre2 Cds1 Btla Zfp354b Paqr3 Drc8 Sgms2 Slc13a1 Setd6 Cib1 Slc36a2 Grm3 Fetub Tra2b Hs3st4 Pafah2 Alpk1 Krt7
Dclk3 Gm7550 Rsph1 Gbp8 Gtf3c2 Zfp750 Mpz Nlrp4f Slc13a5 Acp5 Uggt2 Serinc5 Hhipl2 Csn1s2a Rbmx Uox Nlrp4a Cyp2c50 Lrrc19 Negr1 Sptssb Bcar3 Igsf23 Dct Mfap3l
Ppm1e Atp6v0d2 Zfp229 Nkiras2 Zfr Mndal Mamdc2 Khdc1b Ms4a6c Rspo3 Ptar1 G6pdx Pdzd4 Tmem119 Nptx1 Actr1a Elk3 Peli2 Dtwd2 Cstl1 Phyhipl Nts Slc35f2 Cdan1 Pcdhb7
Asb5 D130017N08Rik Zkscan4 Slit3 Scp2d1 Tchhl1 Tsnaxip1 Igsf10 Slc6a14 Gata4 Alox12 Ugt2b1 Ccdc106 Cdkl3 Snx32 Kcna2 Scn7a Timd4 Gpr68 Krt83 Zfp503 Rab3ip Cacna1e Prss55 Rgs13
Serinc3 Lbx2 Crem Rcn1 C030006K11Rik Serpinb6b Nefl Cacna1d Nrp2 Slc18b1 Zfp536 Dennd1c Ccl28 Ntng1 Lrrc18 Lce1b Hlf Arhgef25 Rab27b Suv39h2 Bnip3 Pm20d1 Cript Ntrn4it1 Ddit4l
Tiam2 Smpd4 Cradd Apon Nlrp14 Oasl1 Fmo5 Nfam1 Sult1c2 Cage1 E430016F16Rik Cd86 Slc17a7 Pcsk6 Pnlip Smpd3 Ndufs3 AI606473 Cd209b Lrrc14b Muc15 Larp1b Arl4a Ube2q2l Lamp5
AU019990 Ago4 Mid1ip1 Cecr2 Dyrk3 Ecsit Mrpl19 Cadm2 Alx1 Kcnh5 Sik2 Defb29 Nfil3 Ufsp2 Stfa3 Cetn4 Rasgrp2 Slc46a3 Tti2 Faxc Gria1 Nid2 Tlr3 Sv2a BC055324
Poc1b Izumo1 Enkd1 C920006O11Rik Kdelr2 Ctsj Ano1 Slc33a1 Mfsd8 Sv2b Trp73 Smad9 Tmem229a Cgref1 Dusp23 Cpb2 Fxyd4 Bambi Mgam Slc25a35 Zfp644 Aqp11 Ltbp3 Asxl1 Myh7b
